# CPC004 PC3 24H-digitoxin-10.0

Organism: Homo sapiens
Source: Enrichr library LINCS L1000 Chem Pert
Set type: genes differentially expressed after treatment with a drug or compound
Resource: https://clue.io/

Up-regulated or higher (134):
ABHD2, ACAN, ACAP1, ADARB1, ADCYAP1, AKR1C3, AMDHD2, AP2S1, APOE, APOO, ARHGAP19, ARID5B, ARIH1, ARMC1, ART1, ATP1A1, ATP5F1D, ATP5MJ, ATXN10, BAP1, BTD, C11orf71, CA3, CACNA1I, CACNG5,
CAPN10, CASP10, CAV2, CCDC59, CCNC, CCND3, CD47, CDH6, CDK10, CEP104, CEP76, CERS4, CETN1, CHD8, CHML, CHMP1B, CNPY2, CNTNAP2, COPS8, CORIN, CPD, CTDP1, CYP51A1, DCTN2, DPYSL3,
DSG2, DTNA, EMC7, EVL, FBXO7, FOXC2, FRY, GCLC, GJD2, GOLGA1, GPR107, GRIN2A, GTF2H2B, HAVCR1, HCK, HIPK3, HNF4G, HSPA1L, HSPH1, IGHM, IL13RA1, IL16, ITGA2B, ITGA4, ITGB2,
ITPR1, JPT2, KCNK1, LDAH, LHCGR, MARK1, MELK, MMP11, MYOZ2, NABP1, NOS3, NOX4, NOX5, NPEPL1, NPHP4, NPTN, NPTX1, ODAD2, PAX4, PCNX1, PHKB, PLCE1, PLPBP, POLR1C, POU5F1P4,
PPIL2, PPP2R5D, PRCP, PRKCI, PRKX, PSMA2, PSMB5, PTMA, PWP1, RAD50, RAD51C, RAP1GAP, REG1CP, RNGTT, RPAIN, RPL28, SPEN, SPR, SUB1, SYK, TAF1A, TAF6, TBC1D1, TBXA2R, TCP10L3,
TGFB2, TPI1, TRPM3, TSKU, UBQLN2, ZBTB3, ZNF512B, ZWILCH, ZWINT

Down-regulated or lower (126):
ABCG1, ACAT1, ACSBG1, ADAM23, ADCK2, ADGRB1, ADGRB3, ADK, AKAP1, AKAP13, AKR1C1, AKT3, ALDH6A1, ALMS1, ALPK3, ALX4, AMACR, AMBN, ANKRD12, APRT, ARHGAP15, ARID3B, ARL2BP, ARL3, ARMCX6,
ASAP3, ATF4, ATP5MG, ATP6V1E1, ATP6V1F, ATP9A, ATRX, AURKA, B3GALT1, BABAM2, BAHD1, BHLHE40, BID, BLNK, BLOC1S1, BMP2K, BMP8B, BNC2, BNIP3L, CA4, CACNB2, CADM4, CAPN3, CAPRIN1, CASKIN2,
CASP10, CAT, CCDC144A, CCN2, CD68, CD81, CD86, CENPC, CENPN, CEP135, CEP97, CHTOP, CLCN3, CLN3, CNOT3, COIL, COPB2, CPNE6, CREBBP, CTTN, DCTN1, DDX3X, DHRS11, DNAH3, DNMBP,
DTNB, EFNA5, EGFR, ELP5, EML3, EPB41L1, EPHB1, EVA1B, FAM174B, FAM53B, FBXO38, FH, FKBPL, GABRP, GNA14, GNL3L, GOLGA7, GPR18, HDAC6, HESX1, HFE, HIKESHI, HOXB9, HSP90AA1, JADE2,
KDR, LBR, LPGAT1, LYRM1, MAPKAPK2, MIF, NMT1, NPEPL1, NPRL2, NR2C2, NR2E1, PCM1, PIK3R4, PLS1, PMS2P5, RETREG2, RUVBL1, SATB1, SPAG7, STAT5B, SUGCT, TAT, TMCO1, TMEM109, TRIM2,
TSR3
